Gene list: CRCGN012_HEPG2_24H:N23
Species: Homo sapiens
Database: Harmonizome dataset Carcinogenome Chemical Perturbation Carcinogenicity Signatures
Description: curcumin 1.29 um perturbation at 24 h in HEPG2 (Carcinogenome)
Set type: small molecule perturbation
Association: gene-small molecule perturbation associations by differential expression of gene following small molecule perturbation
Measurement: gene expression by L1000 assay

Increased expression (23):
- ADRB2 (adrenoceptor beta 2)
- CCNF (cyclin F)
- LCN2 (lipocalin 2)
- TIAM1 (TIAM Rac1 associated GEF 1)
- AMDHD2 (amidohydrolase domain containing 2)
- P4HTM (prolyl 4-hydroxylase, transmembrane)
- BACE2 (beta-secretase 2)
- ABHD6 (abhydrolase domain containing 6, acylglycerol lipase)
- ABCC5 (ATP binding cassette subfamily C member 5)
- NOSIP (nitric oxide synthase interacting protein)
- MOK (MOK protein kinase)
- CLPX (caseinolytic mitochondrial matrix peptidase chaperone subunit X)
- GSTZ1 (glutathione S-transferase zeta 1)
- INPP4B (inositol polyphosphate-4-phosphatase type II B)
- LOC122526780 (uncharacterized LOC122526780)
- HOXA10 (homeobox A10)
- NOL3 (nucleolar protein 3)
- EPHA3 (EPH receptor A3)
- PRR15L (proline rich 15 like)
- ZNF589 (zinc finger protein 589)
- NSDHL (NAD(P) dependent 3-beta-hydroxysteroid dehydrogenase NSDHL)
- JADE2 (jade family PHD finger 2)
- GPER1 (G protein-coupled estrogen receptor 1)

Decreased expression (8):
SLC7A5, CDKN1B, ST6GALNAC2, IARS2, ELAC2, DERA, PCNA, C2CD5
